Organism: Homo sapiens
Source: Harmonizome dataset Tahoe Therapeutics Tahoe 100M Perturbation Atlas
Set type: drug perturbation
Association: gene-drug perturbation associations by differential expression of gene following drug perturbation
Measurement: gene expression by RNA-seq

Increased expression (100):
ERRFI1, HSP90AB1, PTMA, SET, EZR, TMSB4X, RAI1, YWHAG, RPS3, NPM1, RPS12, EIF3A, IL1RAPL1, IGF2BP3, EEF2, RABGEF1, PRRC2C, RPL23, FLNB, MYH9, PABPC1, USP34, DNAJC5, RPS4X, APP,
ANGPTL4, DOCK11, UACA, RPL3, DDIT4, KTN1, RPL26, ARRDC3, RPL37A, KRT18, DLG1, TOP2A, RBM25, SQSTM1, CDK19, PAIP2, RPS27A, RPL17-C18orf32, MKI67, KLF6, YEATS2, EIF4H, YWHAE, NACA, TPI1,
RPS8, MT2A, HNRNPU, SERINC1, CALR, ACTN1, HSPD1, PTPRF, PRKRIP1, HNRNPH1, ZMYND8, RPL5, THOC2, RACK1, FNBP1, MINK1, KCNMA1, SRGN, UBAP2L, ILF3, GBE1, ASAP2, HNRNPA3, ADAM10, RPL12,
CENPF, CXCL8, TPRG1, RPS17, HDGF, GIGYF2, NUCKS1, EEF1A1, EIF4A1, RB1CC1, SLC38A2, HIVEP3, ACBD3, GTF2I, ESYT2, LRRFIP1, HSD17B12, RPS23, PPIA, LUC7L3, GCNT2, SUPT5H, TPM3, NONO, ITGB1

Decreased expression (100):
GAPDH, POTEF, HSP90B1, PHLDA1, CD44, ERO1A, TP63, FTH1, TSC22D2, ACTG1, LOC112694756, WARS1, HSP90AA1, HSPA5, TMSB10, HMGA1, ENO2, EGR1, IARS1, P4HB, SCD, PSD3, ZSWIM6, ZFP36L1, CNOT1,
NCEH1, TXNIP, WWTR1, RAB7A, CADM2, JMJD1C, NUFIP2, PDIA3, FTL, DYRK1A, SGK1, CITED2, OLA1, SOD2, RPLP0, SPRY4, SMURF2, PRRC2B, SEMA3C, QKI, TAOK1, ARIH1, OSBPL8, SP100, ANXA2,
KMT2E, DDX17, LMAN1, GNB1, AFF4, INTS6, HOMER1, WASF2, ANKRD11, TNS3, RCOR1, WAC, TIMP2, H1-0, ZFAND3, PARP14, BICD1, GNPDA1, SRPK2, CNOT2, TGM2, RTN3, ADAM9, RPL39, MYOF,
PARD3, PDIA6, MT1X, ZNF207, BRWD1, DPYD, EIF4G2, UAP1, ASH1L, VDAC1, RPLP1, SRP54, CFLAR, GSK3B, PLIN2, RAB3GAP1, ZDHHC14, HBS1L, MCTP1, TBL1XR1, CAPRIN2, BMPR1A, RAPH1, GLS2, RIGI

Set: Malotilate_MIA PaCa-2
Malotilate perturbation in MIA PaCa-2 cell line (Tahoe Therapeutics)
